Organism: Homo sapiens
Source: Harmonizome dataset CMAP Signatures of Differentially Expressed Genes for Small Molecules
Set type: small molecule perturbation
Association: gene-small molecule associations by differential expression of gene following small molecule perturbation
Measurement: gene expression by microarray

Increased expression (100):
AFF2, ANP32A-IT1, APBA2, APLP2, APOD, C14orf93, C8ORF60, CACNG1, CAVIN1, CBFA2T2, CBL, CBX8, CC2D1A, CCDC186, CDC42EP1, CTAG2, CYP2W1, DAPK3, DCHS1, DNAJC4, DOHH, DUSP6, EIF1AY, ENTPD4, EXOSC2,
F5, FPR1, GCNT1, GLS2, GPX2, HAAO, HMOX1, HOXA4, HSPA12A, IFNA16, IGHMBP2, KCNA5, KCNN1, KCNS1, KLK5, KRT24, KRT83, LMNA, LRRC23, MAB21L4, MBD3, MID1, MLX, MYL4, NEURL1,
NF1, NF2, NFKBIL1, NOX5, PADI1, PCDHGA10, PCNX1, PDCD6, PLAUR, POM121L2, POMT2, PPP2R5B, PRKAR2A, PRODH, PTPN11, PTPRA, RAB36, RANGAP1, RELB, RER1, RGS12, RNF122, RNF19B, RSPH14, RSU1,
S100A7, S100A8, S100A9, SAP30, SASH1, SEMA4D, SGSH, SH2B3, SLC20A2, SLC23A2, SLC7A1, SMPD2, SRC, ST7, TBX5, TFR2, TIMM50, TLR5, TMEM63A, TOM1, TREX1, UNC119, VDAC3, VLDLR, ZNF771

Decreased expression (100):
ABHD14A, ADAM15, AIRIM, AP5S1, ARHGEF16, ATAD5, ATG2B, ATP13A2, ATP8B2, BBS10, C1orf115, C1orf56, C21orf91, C3orf52, CDR2L, CEMIP2, CEP170B, CEP85, CLDND1, CPTP, CYP27B1, DHRS11, DYNC2H1, ECSIT, EDEM1,
EMD, ETAA1, EYA2, FASTKD5, FBXO3, FRAT1, FSD1, FZD3, GALNT14, GLCE, GPKOW, GPR19, H2AC14, HSPA2, INAVA, INPP5E, IPPK, KIF16B, KRI1, KRT8P12, LGR4, LRRC61, MAP3K11, MAPKBP1, MEIS1,
MNS1, MSANTD2, MT1HL1, NAA50, NECAP2, NES, PADI2, PANX1, PARD6A, PBX3, PEX10, PIP5K1C, RAB8B, RAD54L, RAD9A, RBL1, RECQL4, REV3L, RIPK4, RNF216, RPL13P5, RWDD3, SEC61A2, SLC16A6, SLC25A23,
SLC46A3, SMU1, SP140L, STEEP1, STK25, TBC1D10B, TBL1XR1, TM7SF3, TROAP, TRPC4AP, TXLNG, USP36, VWA1, WDR18, XYLT2, YBX2, YEATS4, ZMYM1, ZNF12, ZNF232, ZNF254, ZNF552, ZNF768, ZNF8, ZNF83

Gene list: talampicillin-7014
